# CPC005 A549 24H-isoxsuprine hydrochloride-10.0

Organism: Homo sapiens
Source: Enrichr library LINCS L1000 Chem Pert
Set type: genes differentially expressed after treatment with a drug or compound
Resource: https://clue.io/

Up-regulated or higher (34):
- MPP3 (MAGUK p55 scaffold protein 3)
- MAPK1IP1L (mitogen-activated protein kinase 1 interacting protein 1 like)
- PID1 (phosphotyrosine interaction domain containing 1)
- HNRNPUL2 (heterogeneous nuclear ribonucleoprotein U like 2)
- ITPR1 (inositol 1,4,5-trisphosphate receptor type 1)
- KPNB1 (karyopherin subunit beta 1)
- CDKN1B (cyclin dependent kinase inhibitor 1B)
- WSB1 (WD repeat and SOCS box containing 1)
- KCNMA1 (potassium calcium-activated channel subfamily M alpha 1)
- ITIH4 (inter-alpha-trypsin inhibitor heavy chain 4)
- DIMT1 (DIM1 rRNA methyltransferase and ribosome maturation factor)
- CD40 (CD40 molecule)
- ZNF365 (zinc finger protein 365)
- NPRL3 (NPR3 like, GATOR1 complex subunit)
- PRR14 (proline rich 14)
- RAB3GAP2 (RAB3 GTPase activating non-catalytic protein subunit 2)
- PTCH1 (patched 1)
- NAV2 (neuron navigator 2)
- CLIP1 (CAP-Gly domain containing linker protein 1)
- KLC2 (kinesin light chain 2)
- IL16 (interleukin 16)
- NFKBIB (NFKB inhibitor beta)
- HTR3A (5-hydroxytryptamine receptor 3A)
- TAPBPL (TAP binding protein like)
- ZXDB (zinc finger X-linked duplicated B)
- ARHGAP12 (Rho GTPase activating protein 12)
- IFT74 (intraflagellar transport 74)
- FSD1 (fibronectin type III and SPRY domain containing 1)
- YRDC (yrdC N6-threonylcarbamoyltransferase domain containing)
- FAM50A (family with sequence similarity 50 member A)
- NOX1 (NADPH oxidase 1)
- IGHMBP2 (immunoglobulin mu DNA binding protein 2)
- MPZL1 (myelin protein zero like 1)
- ZNF329 (zinc finger protein 329)

Down-regulated or lower (34):
CCL19 HLTF CLDN7 FASTKD2 CDV3 HLF HEBP1 ATF4 ABCB6 CHD7 ERG H4C4 HNRNPH2 NREP CENPS CCL22 NMT1 GH1 DPYD HCG4B EHMT1 KRT10 CCL5 SGF29 GCAT
GPAA1 ADCY2 DHRS2 CASP10 BAHD1 CNTNAP1 BCAT1 COL8A1 SLC25A16
